# CPC006 HCC15 6H-arachidonyl trifluoro-methyl ketone-80.0

Organism: Homo sapiens
Source: Enrichr library LINCS L1000 Chem Pert
Set type: genes differentially expressed after treatment with a drug or compound
Resource: https://clue.io/

Up-regulated or higher (49):
ABCA5, ACRV1, ACTL7A, ADGRG1, ANKRA2, ARHGAP28, ATG5, C5, CAPRIN1, CDH3, CLCNKB, COCH, CYP51A1, DHX9, DICER1, EPB41L1, FGA, GAPDH, GJD2, HACL2, HSP90B1, HSPH1, IFT74, IGHM, IL22RA1,
IL27RA, IL6ST, INVS, ITGB3, MELK, MICALL1, NPRL3, NR4A3, NREP, NTRK2, PARD3, PATJ, PGGHG, POU3F2, PTH, PTK2B, PTMA, RAB11B, RELB, RFNG, SFRP1, SIGLEC8, UBE2C, ZNF586

Down-regulated or lower (30):
AKT1, ATXN7L1, BCL2, BMP8A, CACNB1, CDKN2D, CHKA, CIB2, CPNE6, CTNND1, DHRS12, DHX29, DPT, ERLIN1, FBXW10B, FH, GH1, HLCS, IFNA2, KDSR, L1CAM, LAMB4, PLCB3, RREB1, SLC26A1,
SQSTM1, TMT1A, ZNF783, ZNHIT2, ZSCAN12
